Organism: Homo sapiens
Source: Enrichr library LINCS L1000 Chem Pert
Set type: genes differentially expressed after treatment with a drug or compound
Resource: https://clue.io/

Up-regulated or higher (42):
ATP6V1E1, BICD2, ASB6, PMP22, CDK10, IL27RA, TMEM161A, NRG1, DPT, ACRV1, SERPINE1, NR4A3, EPS8, ECEL1, NPBWR2, IL17RC, COPS8, CAD, NR2F6, APOA1, GAD2, COPS7B, SOS2, NR0B2, PATJ,
POM121L9P, RAB11B, AKTIP, POLR3G, XK, CAPRIN1, APPBP2, ASGR2, LDLRAP1, EPB41L1, CD163, AP3S2, NR0B1, NPRL3, ADCK2, TMEM50A, BRAP

Down-regulated or lower (35):
AKAP13 ARG2 ARMH3 ATRAID BNIP3 CASP6 CBX8 CCDC40 CCKBR CD33 CD3G CDC14B DCBLD2 FUBP1 GJB3 HLTF HYAL4 IL6ST MTCL1 NRIP1 NUDT7 PAGR1 PCBD1 SIKE1 TNFRSF4
ZNF274 ZNF395 ZNF783 ZNF79 ZNF862 ZNHIT2 ZNHIT6 ZSCAN12 ZSCAN16 ZYX

Set: CPD002 MCF7 6H-erlotinib-10.0
